# Reparixin

Organism: Homo sapiens
Source: Enrichr library LINCS L1000 Chem Pert Consensus Sigs
Set type: genes differentially expressed after treatment with a drug or compound
Resource: https://maayanlab.cloud/sigcom-lincs/#/Download

Up-regulated or higher (247):
ACLY ACP5 ACTA2 ACTG2 ADAM19 ADAMDEC1 ADM AGT AK4 AKR1C3 AKR7A3 AKT3 ALDH1A1 ALDOB ALPL AMIGO2 APOE AQP3 ARPC5L ATP10B ATP6V1D BAG3 BAMBI BBOX1 BSPRY
BUB1 CARTPT CAST CCNB2 CCNG1 CD2 CD200 CD38 CD44 CDC20 CDH3 CEACAM1 CEP55 CNN1 COL15A1 CORO1B CRELD2 CRIP1 CRISP3 CTSC CTSS CTSW CXCL1 CXCL13 CXCL2
CXCL3 CXCL8 DACH1 DAXX DBI DEFA5 DEFB1 DEPTOR DIAPH2 DLGAP5 DMBT1 DPEP1 DRC9 ECT2 ELF5 ENDOG ERAP2 ESRP1 F3 FBP1 FBXL12 FGF13 FGFR2 FGFR3 FILIP1L
FZD5 GALNT12 GALNT3 GATM GCH1 GDF3 GINS2 GMPR GMPS GPX2 GRAMD1C GREM1 GSDMB GYG1 GZMB HACD1 HAT1 HBB HES1 HLA-DRA HMGB2 HMGB3 HPGD HPRT1 HSP90AA1
HSPA8 HSPB1 ICOS IDO1 IKBKE IL15RA IMPA2 ITGB3 ITK ITM2C KIF14 KIF20A KLK10 KRAS KRT13 KRT20 KRT5 KRT6B LAPTM4B LEFTY1 LOX LPAR2 LSM8 LTB MAD2L1
MAGEA3 MAL MAP7 MARCKSL1 MCUR1 MDK MELK MKI67 MMP1 MMP12 MMP3 MMRN1 MPO MUC2 MYCL MYH11 MYLK MYRF NACC2 NDC80 NDUFB5 NEK2 NFATC1 NFE2L3 NMI
NQO1 NTS NUDT1 OLFM4 PDCD10 PDE4B PDZK1IP1 PDZRN3 PFKFB3 PFKP PGAP3 PI3 PLK1 PNMA1 PODXL POGLUT2 PPP6C PRF1 PROM1 PSMA2 PSMB7 PSMD3 PTGER2 PTGER4 PTTG1
PUF60 PUM3 RANBP1 RARRES1 RBM34 REG1A REG1B REG3A RFC5 RHCG RPP38 RRS1 S100A10 S100A2 S100A7 S100A8 S100A9 S100P SCD SEPHS1 SERPINA3 SERPINB5 SERPINE2 SET SFRP1
SLC25A46 SLC25A5 SLC27A2 SLC3A1 SLC5A1 SMC2 SNCA SOSTDC1 SPCS1 SPINK4 SPP1 SPRR2B SPRR3 SRC SST STC1 STOML2 SULF1 TBXA2R TCIM TCN1 TEX30 TFF1 TKT TKTL1
TMEM158 TMEM268 TMEM47 TMSB15A TNC TNFAIP3 TNIK TPX2 TRAT1 TRIM29 TRPA1 TUBB2A TXN UBE2S UTP14A VCP WFDC1 WSB2 ZBTB18 ZC3H12A ZFAND1 ZNF586

Down-regulated or lower (244):
A2M, ABAT, ABCA8, ABHD3, ABHD6, ACIN1, ACSS3, ADAM9, ADGRF5, ADGRG2, ADRB2, AFF1, AHSG, ALOX15B, ALOX5, AMPD3, APBB2, APMAP, APOD, ARG2, ARHGAP29, ARMCX2, ARMCX3, ASNS, ASS1,
ATP8B1, AXL, BCAM, BEX1, BGN, BLVRB, BMP2, BST2, C7, CALCB, CAMSAP2, CAV2, CCN3, CD164, CD55, CD9, CD99, CDA, CDC42, CDO1, CHD9, CHN2, CHST15, CILP, CITED2,
CLGN, CLIC5, CLIP2, CLOCK, COL4A5, COQ8A, CP, CPM, CREB1, CRK, CTBS, CTH, CTNND1, CTSD, CX3CR1, CYP1B1, DAD1, DAPK1, DEGS1, DHRS2, DIP2A, DLC1, DMXL2, DNAJA3, DNAJB2,
DNAJC12, DSP, EEF1A2, EHBP1, EHD2, EIF1AX, EIF5A, ELN, ELP1, EREG, ESR1, FAM110B, FAM8A1, FANCL, FBXO2, FBXW12, FGA, FGB, FGG, FN1, FOXJ3, FST, GAS7, GOLPH3L, GPER1,
GPRC5A, GSTM3, HAUS2, HERPUD1, HMG20B, HMOX1, HOPX, HSD17B11, HSPB6, HTRA1, ICAM2, IFI44L, IFI6, IFIT1, IGF1, IGFBP1, IGLL1, IL1R1, INSR, IPO13, ISG15, ISLR, ITGB1, ITGB1BP1, ITGBL1,
JAG1, KCTD12, KRT7, LDB2, LDOC1, LGALS3BP, LIMA1, LMO3, LPAR1, LPCAT1, LPL, LRRC17, LYPD1, MAGT1, MAOA, MCOLN1, MEOX2, MMP13, MX1, MXRA8, MYBPC1, MYOF, MYOM2, NEFM, NELL2,
NFATC3, NOTCH2NLA, NPTX2, NPY, NR2F2, NR3C1, NVL, NYNRIN, OAT, OBSL1, ORM1, PAGE4, PDGFC, PFKM, PIEZO2, PLAC8, PLEKHA1, PLEKHM1, PNMA8A, POLR2L, PRDX2, PRR11, PTN, PTPRE, PXDN,
RBM26, RBM47, RDX, RGL1, RGS4, RGS5, RPS4Y1, RTN2, SC5D, SCG5, SEC31A, SELENBP1, SELENOP, SERINC1, SFTPA2, SFTPB, SIRT3, SIX1, SLC1A1, SLC35D1, SLC35E3, SLC38A1, SLC38A2, SLIT2, SNX24,
SOAT1, SORBS3, SOWAHC, SPARCL1, SPART, SPG11, SQSTM1, SRSF11, SSBP2, ST6GALNAC2, STARD13, STC2, STEAP1, STK38, STRN3, SUCO, SULT1A2, SV2B, SYBU, SYNPO, TACC1, TBC1D8B, TBL2, TENT4A, TFPI,
THBS4, TIMP1, TIMP3, TIMP4, TLR4, TMPRSS3, TNS1, TOP1, TRIO, TTC39A, TUBB2B, UBA1, UFM1, VEGFA, WFS1, WWTR1, XYLT1, ZNF160, ZNF721
